Organism: Homo sapiens
Source: Harmonizome dataset Tahoe Therapeutics Tahoe 100M Perturbation Atlas
Set type: drug perturbation
Association: gene-drug perturbation associations by differential expression of gene following drug perturbation
Measurement: gene expression by RNA-seq

Increased expression (100):
LDHA, SQSTM1, MYH9, CANX, HIVEP2, HNRNPU, SMAD3, BIRC3, PLEC, DYNC1H1, HSP90AA1, MACF1, NT5E, FLNA, MCL1, HSPA8, DDX5, FMNL2, EEF2, SET, SVIL, IRAK2, ANKRD11, ANXA2, ERBIN,
HSP90AB1, ITGA2, CPNE1, TAF1D, BRD2, MSN, CAPRIN2, SEMA4B, SATB2, SPTAN1, SPTBN1, DCBLD2, TM4SF1, UBR5, ERRFI1, SPAG9, CRIM1, SRRM2, HNRNPH1, MAP1B, ELL2, CD44, NPTN, NFE2L1, SOD2,
ERO1A, ABTB2, YWHAG, DGKD, RPL3, CHD1, NSD2, ITGB1, STAT3, AHNAK2, RERE, LMO7, PARP4, PPP1R15A, TNPO1, WAC, PHF20, HSP90B1, NCOR2, LRRFIP1, PHF3, SLC2A3, H1-4, ZNF638, SLC4A7,
CYTH1, SUPT6H, RRBP1, WDR43, TMEM245, TFG, IPO7, UBQLN1, DEK, DDX17, RSF1, STRBP, ECT2, TRIP12, PRKDC, TGFBR1, CTTN, ACTR2, NPM1, ECE1, MSANTD3, PRRC2B, HNRNPA1, GOLGA2, HSPH1

Decreased expression (100):
- ZC3HAV1 (zinc finger CCCH-type containing, antiviral 1)
- VIM (vimentin)
- GAPDH (glyceraldehyde-3-phosphate dehydrogenase)
- PHLDB2 (pleckstrin homology like domain family B member 2)
- HMGA2 (high mobility group AT-hook 2)
- TMSB10 (thymosin beta 10)
- IGFBP3 (insulin like growth factor binding protein 3)
- FNDC3B (fibronectin type III domain containing 3B)
- MCTP1 (multiple C2 and transmembrane domain containing 1)
- YAP1 (Yes1 associated transcriptional regulator)
- ZNF609 (zinc finger protein 609)
- SBF2 (SET binding factor 2)
- DPYD (dihydropyrimidine dehydrogenase)
- EGR1 (early growth response 1)
- APOLD1 (apolipoprotein L domain containing 1)
- PICALM (phosphatidylinositol binding clathrin assembly protein)
- PTMA (prothymosin alpha)
- FNDC3A (fibronectin type III domain containing 3A)
- NF1 (neurofibromin 1)
- MTHFD1L (methylenetetrahydrofolate dehydrogenase (NADP+ dependent) 1 like)
- SLC25A37 (solute carrier family 25 member 37)
- SAMD4A (sterile alpha motif domain containing 4A)
- GPC6 (glypican 6)
- VCL (vinculin)
- GLG1 (golgi glycoprotein 1)
- DNER (delta/notch like EGF repeat containing)
- AKT3 (AKT serine/threonine kinase 3)
- IGF2 (insulin like growth factor 2)
- TNRC6B (trinucleotide repeat containing adaptor 6B)
- TXNIP (thioredoxin interacting protein)
- CDK14 (cyclin dependent kinase 14)
- C6orf62 (chromosome 6 open reading frame 62)
- RBFOX2 (RNA binding fox-1 homolog 2)
- GBE1 (1,4-alpha-glucan branching enzyme 1)
- ANKHD1 (ankyrin repeat and KH domain containing 1)
- PFN1 (profilin 1)
- TBC1D5 (TBC1 domain family member 5)
- AKAP13 (A-kinase anchoring protein 13)
- KMT2A (lysine methyltransferase 2A)
- ARHGAP26 (Rho GTPase activating protein 26)
- IFIH1 (interferon induced with helicase C domain 1)
- CBFA2T2 (CBFA2/RUNX1 partner transcriptional co-repressor 2)
- ZFP36L1 (ZFP36 like 1 zinc finger CCCH-type)
- ASH1L (ASH1 like histone lysine methyltransferase)
- CREBRF (CREB3 regulatory factor)
- SMYD3 (SET and MYND domain containing 3)
- EIF1 (eukaryotic translation initiation factor 1)
- HDAC9 (histone deacetylase 9)
- TAS2R14 (taste 2 receptor member 14)
- ZBTB20 (zinc finger and BTB domain containing 20)
- SEMA3C (semaphorin 3C)
- SRGAP1 (SLIT-ROBO Rho GTPase activating protein 1)
- ASAP1 (ArfGAP with SH3 domain, ankyrin repeat and PH domain 1)
- KCNMA1 (potassium calcium-activated channel subfamily M alpha 1)
- S100A9 (S100 calcium binding protein A9)
- TRIO (trio Rho guanine nucleotide exchange factor)
- PCED1B (PC-esterase domain containing 1B)
- ANGPTL4 (angiopoietin like 4)
- IL6ST (interleukin 6 cytokine family signal transducer)
- NALCN (sodium leak channel, non-selective)
- RAI14 (retinoic acid induced 14)
- TMBIM6 (transmembrane BAX inhibitor motif containing 6)
- KDM6A (lysine demethylase 6A)
- ENO2 (enolase 2)
- MT2A (metallothionein 2A)
- ATXN2 (ataxin 2)
- IFIT2 (interferon induced protein with tetratricopeptide repeats 2)
- DYNC2H1 (dynein cytoplasmic 2 heavy chain 1)
- TMEM135 (transmembrane protein 135)
- AKAP12 (A-kinase anchoring protein 12)
- SERPINE2 (serpin family E member 2)
- VMP1 (vacuole membrane protein 1)
- RIPK1 (receptor interacting serine/threonine kinase 1)
- EEA1 (early endosome antigen 1)
- ITCH (itchy E3 ubiquitin protein ligase)
- SCAPER (S-phase cyclin A associated protein in the ER)
- PRG2 (proteoglycan 2, pro eosinophil major basic protein)
- DLG1 (discs large MAGUK scaffold protein 1)
- FBXL17 (F-box and leucine rich repeat protein 17)
- MT1X (metallothionein 1X)
- CHD9 (chromodomain helicase DNA binding protein 9)
- ZNF438 (zinc finger protein 438)
- RPS13 (ribosomal protein S13)
- IGF2BP2 (insulin like growth factor 2 mRNA binding protein 2)
- ANKRD28 (ankyrin repeat domain 28)
- ADNP (activity dependent neuroprotector homeobox)
- NR3C1 (nuclear receptor subfamily 3 group C member 1)
- EHMT1 (euchromatic histone lysine methyltransferase 1)
- AVL9 (AVL9 cell migration associated)
- GOLGA4 (golgin A4)
- RPL37A (ribosomal protein L37a)
- RORA (RAR related orphan receptor A)
- CWF19L2 (CWF19 like cell cycle control factor 2)
- GCC2 (GRIP and coiled-coil domain containing 2)
- WDFY3 (WD repeat and FYVE domain containing 3)
- PGK1 (phosphoglycerate kinase 1)
- PMAIP1 (phorbol-12-myristate-13-acetate-induced protein 1)
- HLA-B (major histocompatibility complex, class I, B)
- CEP350 (centrosomal protein 350)
- TM9SF2 (transmembrane 9 superfamily member 2)

Gene set: Artesunate_SW 1271
Artesunate perturbation in SW 1271 cell line (Tahoe Therapeutics)
